Gene set: Phenanthridone
Species: Homo sapiens
Database: Enrichr library LINCS L1000 Chem Pert Consensus Sigs
Set type: genes differentially expressed after treatment with a drug or compound
Resource: https://maayanlab.cloud/sigcom-lincs/#/Download

Up-regulated or higher (244):
DACT1 DKK1 THBS1 USP36 COX7A1 VCL AZGP1 COG7 ZEB2 CXCL11 RAB11FIP2 IGFBP5 SLC27A2 CXCL10 RGS4 ICAM3 TLR4 TSPAN8 IFIT1 AOC1 TMEM47 MCTS1 ACP5 S100A9 CCNA2
PTGER4 LAMP5 ANXA3 PCNA PITPNC1 PLAT ATP1A2 PDE1A GALNT12 ZDHHC6 RIDA SLC14A1 ANXA1 MMD PROM1 ADIRF DDX21 IARS2 MMP12 PTGIS SATB2 CD69 YWHAB FZD1 FGL2
C7 HEPH ITGA4 SAMSN1 TNFRSF21 STK10 KPNA2 NKG7 EGR3 SERPINA5 MUC16 POLR2I HOMER1 PNO1 GOLT1B MGP EAPP CALB1 CTSC MYH11 MMP9 GCA TFDP1 LTF CDC42EP3
SERPINA1 PRDX2 SRGN ADD3 TSEN2 KCNE4 SH3YL1 DEFA4 HSD11B2 DMXL2 B4GALT6 EMX2 CEP68 CEACAM1 TBC1D4 TRPV2 STEAP1 FABP5 CYBA HSPB8 PTGER2 PPP1R16B RAB5IF RECK ACTA2
FCN1 CALD1 CEACAM6 CXCL12 ACAA2 RPL26L1 IFI44 SULF1 LYZ LYPLA1 ASRGL1 CST7 TCAF1 CRISP3 AGTR1 UBE2G2 TFF1 LMO2 AK4 ATRX POSTN HNMT CD200 NAAA LCN2
EPCAM ARMCX2 CXCL9 CITED2 LDB2 SMTN ISG15 KCTD12 NPY1R GSTM3 LSM3 ACSL4 ERAP2 BPI EGF PDZRN3 PRKCB MATN2 IL33 IVNS1ABP UBE2C HMMR GZMB OLFM4 SPRY2
IFI44L TF MGAM PLK1 G0S2 SPART GPRASP1 NANOG CCL19 S100P TRIB2 AMD1 CFI ADAT1 AMZ2 KLK11 PPP1R7 NUDT4 PGK1 CDH2 FLNA MNDA PODXL RTN2 PIP4K2A
ABCA8 TPBG MMP8 PTPRC ESR1 PEG3 SORBS1 ENPP2 GAD1 SKAP2 ATP6V1B1 FYB1 GPI PNMA1 IFI27 CEACAM8 LXN TSPAN7 ID4 GTF3A AKAP12 PCP4 PHLDA1 CEACAM5 TAGLN
S100A12 MPPED2 LEPR RHOBTB3 BEX1 TYROBP IKZF1 G3BP2 CNN1 FHL1 CDH1 CLC LAP3 FAM107A FABP1 PAH ZNF281 PNN LGALS3BP PGAM1 BST2 POLG2 CSAD DPYSL2 CYCS
TSPAN13 VCPKMT TFAP2A UBE3B PTEN PLN SERPINA6 ANPEP BCL2A1 SST PLEK PLIN2 TFRC GATM NAP1L3 DOK5 PDGFC LSP1 GBP1

Down-regulated or lower (247):
C1QTNF3 EPHB2 SDC1 FOXO3 KRT16 TXNDC9 MYO6 SLC27A3 TRIB3 ZNF395 SERPINB4 SIK1 KDM5D ISG20 GADD45A PECR CREB3L2 NMU DNAJB2 ZNF750 RETREG1 FADS1 KRT13 HMG20B PLSCR3
MXD4 NRIP3 SPINK5 ASPN DLK1 DDIT3 SH3GLB2 BMP7 PLD3 RXRA TP63 PPL CYB5A SPSB3 MICALL1 HLA-DQA1 MKNK1 FADS3 TRIO UBE2H EDEM1 SREBF1 PACSIN2 TMEM41B TRIM2
PLXND1 CDKN1A LAMB3 IGFBP6 GALNT2 FABP7 CARMIL1 CHRNA1 AQP3 SIRT3 ORAI3 NR3C1 EIF1AY CD163 DSG3 MTCL1 CELSR1 SNX7 MTRR GAL BTG1 LY6D MT1X ABHD3 MMP13
CD9 PLCG2 YBX3 HMOX1 HBP1 SPRR1A NOP53 RRAS2 HERPUD1 CERS2 SORBS3 S100A7 ABCC4 SCGB1A1 SERPINB7 INHBB NPC1 SPRR2B GALNT7 PSMD3 IKBKE SERPINB3 KRT14 ITPKC MME
CASP2 EFNA1 F3 IVL TPSAB1 FBN2 TMEM45A ADRB2 TRIM29 MOCOS PGAP3 PTN ALDH1A1 PTPN13 FKBP11 TPD52 ACP2 TGFBI CHN1 HOMER3 HPSE SERPINE1 MFAP2 LYPD3 WDR91
CBS BIK PKP3 STK39 TSPAN4 SPEN UCHL1 KRT15 POU2AF1 QSOX1 TXNRD2 PERP TRIOBP NETO2 DRAM1 SEMA3C PTPRZ1 SPRR1B PMF1 ALOX15B LDLR KRT17 FUCA1 GSDME NUCKS1
DSC3 KRT1 IGF2R BCAM MAOA SERPINB2 NINJ1 FASN PUF60 NEU1 TCEA1 FGFBP1 SCEL CADM1 CDK19 OSMR WASHC4 FOXD1 PBXIP1 TRAF3IP2 WDR13 GUSB FSTL1 TNFRSF12A HMGCS1
COL5A2 CALML5 JUND MT1HL1 COL9A2 C1R PI3 IFT57 USP47 RGCC VSIG4 FADS2 ZBTB16 FOXC1 KRT6B TMEM259 CPA3 MERTK TSPO C1S TREM2 CD151 IER2 LRRC15 PGC
KRT5 ABCC3 ABL1 PKP1 CEP57 KCNS3 PDGFRL BTG2 SPRR3 EEF1D OLFML2B MAOB HSPA4L TWIST1 MT1H DDX3Y TUBB2A FOSL1 DUSP1 CD55 COMT TNFRSF1A SPON2 HLA-B ABHD4
PROCR GRB7 S100A14 TACC2 MEF2C P3H2 COQ8A WDTC1 TPSB2 NXN SLC7A8 CPM S100A2 TUFT1 POPDC3 SPSB1 ITGB6 TMEM255A SYBU PIK3CA KRT6A MET
